# CPC009 HCC515 6H-BRD-A16820783-10.0

Organism: Homo sapiens
Source: Enrichr library LINCS L1000 Chem Pert
Set type: genes differentially expressed after treatment with a drug or compound
Resource: https://clue.io/

Up-regulated or higher (21):
ADM, ALG8, ATP2B1, BHLHE40, C12orf43, CCDC106, CCDC40, CIB2, CYP4F11, DCAF11, DLGAP4, DOCK2, ENDOU, ITGA7, KBTBD11, NOSIP, NUP160, PHKB, RETREG2, SPAG7, TARBP1

Down-regulated or lower (26):
- ABCE1 (ATP binding cassette subfamily E member 1)
- ABI2 (abl interactor 2)
- ASGR1 (asialoglycoprotein receptor 1)
- BEND5 (BEN domain containing 5)
- CFAP68 (cilia and flagella associated protein 68)
- CLEC16A (C-type lectin domain containing 16A)
- CYP3A43 (cytochrome P450 family 3 subfamily A member 43)
- EZH2 (enhancer of zeste 2 polycomb repressive complex 2 subunit)
- FPGS (folylpolyglutamate synthase)
- GAPDH (glyceraldehyde-3-phosphate dehydrogenase)
- GPLD1 (glycosylphosphatidylinositol specific phospholipase D1)
- IFT81 (intraflagellar transport 81)
- IGFBP1 (insulin like growth factor binding protein 1)
- ITIH4 (inter-alpha-trypsin inhibitor heavy chain 4)
- KNG1 (kininogen 1)
- NFIB (nuclear factor I B)
- RECK (reversion inducing cysteine rich protein with kazal motifs)
- RNMT (RNA guanine-7 methyltransferase)
- TP53BP1 (tumor protein p53 binding protein 1)
- TUBB6 (tubulin beta 6 class V)
- WASF3 (WASP family member 3)
- ZNF821 (zinc finger protein 821)
- ZNF83 (zinc finger protein 83)
- ZNF839 (zinc finger protein 839)
- ZNF862 (zinc finger protein 862)
- ZNRF4 (zinc and ring finger 4)
